Organism: Homo sapiens
Source: Enrichr library LINCS L1000 Chem Pert
Set type: genes differentially expressed after treatment with a drug or compound
Resource: https://clue.io/

Up-regulated or higher (109):
ITCH, FBXO24, CYP4B1, IGFBP6, ASB6, PARD3, NOSIP, GCLC, GYG2, HBS1L, ICAM3, NRF1, AVIL, ATXN1, PHC1, DPT, AKAP13, NRG1, VAV3, KLHL11, ACBD3, BIN3, HHEX, NPR1, EIF5A,
ADAM22, SKP1, CA4, WASHC3, NPR2, ABI2, AKT1, DDR2, DPYD, TGFB2, LHX1, DENND3, PXMP2, DHRS2, PRKCI, ATN1, CWC25, ATP2A3, ENPP1, BBC3, ADAP1, CCHCR1, ADAM23, COLGALT2, CDC20,
HHLA1, GP9, OR10J1, ACKR4, RECK, ARFGAP1, BAX, IL12A, APOE, C2CD2L, BUB1, BTBD7, BABAM2, HBB, PTPRF, IGHM, CACTIN, PSG1, KARS1, BBIP1, CLEC7A, SULT1E1, MAPKAPK2, CHMP4A, ZNF512B,
HFE, APLNR, BICD1, CLCN4, ABHD6, GAPVD1, GOSR2, BRCA1, IL27RA, CCDC30, ITGA4, BLVRA, GATA3, ATP8B2, FTSJ1, EID1, KIF1C, CDKN2D, ACOX1, GAPDH, DNAH17, C2orf72, PSMC6, CNPPD1, RNF167,
MPP3, CDC14B, ZNF132, PRB1, CD84, PRPF18, PROS1, CD80, HSD17B12

Down-regulated or lower (36):
RRP1B, CEP85, DPP6, ASIC2, ABCF1, ZSCAN12, ARHGAP25, ZRSR2, ESR1, SMNDC1, FTCD, EPS15, ATG4B, IFNA2, ZYX, USP14, DMTF1, DLK1, ATP2B2, HTR3A, CLN5, AK2, TMEM267, SQOR, ERVMER34-1,
FKBP4, ATP8B4, TRMT13, PCM1, AMDHD2, FUBP3, URI1, CTRB2, NRG1, EHD2, GUCA1A

Gene set: CPC006 HCC515 6H-BRD-K53903639-80.0
